LDB1 (DataSet_02_035)
Homo sapiens, KnockTF

Method: differential expression after knockdown or knockout of a transcription factor or cofactor; direction is not given

Most changed genes, in the source's order (500):
DPP6, DNAH6, PAWR, OR2T12, DTX1, CHIT1, KRT78, BMP7, PARVG, EFEMP1, PADI1, HAL, B3GALT5, SLC47A1, MPPED2, PSD3, PRKG1, CNTNAP3, INPP4B, ADAMTS18, SIPA1L2, ATP6V1G2, RGS8, DPYSL5, KRT6A,
ESR1, PRTG, CHRFAM7A, KCNH6, RGS6, IL11, BMPER, CDYL2, PAX5, RAX, ABCG5, GCNT1, PRKCH, EBF2, SPON1, GRIA3, CALCRL, DPYSL3, GALNT13, NAALADL2, GPR19, FGF8, CHADL, B3GAT1, WBP2NL,
SRL, MOG, ADRA2B, KCNC2, B4GALT6, KCNMB2, TMC1, LSAMP, ZNF469, ZMYND15, AADACL3, FHL1, RAET1K, TAF1L, GNA14, PARM1, SLC13A5, CD300LG, TFPI2, ACOX2, RASGRF1, LIN7A, ACSS3, NLRP3, GRIK3,
PRELP, OR8G1, EMX2OS, IL13, SHISA9, SYCP3, SPHKAP, TNC, ISM2, WWC1, PODN, CHRNA3, PMEPA1, RBP1, FOXC1, SMYD1, ANGPTL2, STXBP5L, DRGX, LILRB4, LINC03040, IGFBP2, CRHR1, ADAM28, ZNF382,
ATP13A4, F8A2, AP1M2, LILRB1, EPB41L4A, PDE6A, SCNN1B, KRT9, TNFSF15, OR51A4, GLB1L3, CYP8B1, TNFRSF4, ITK, FAM20C, DLX6, OR4D1, ADORA1, CDK5R2, DGKI, SYT6, SLIT2, CYP3A7, KLKP1, MEGF11,
TMIGD2, DNAH9, OPN1SW, LMO3, PAG1, IL22RA1, ZAN, HMGA2, BDKRB2, CD34, GPX2, CTNNA3, JAKMIP3, COL25A1, CCDC68, FMO3, SPSB4, KRTAP26-1, FLG, EPS8, LCN15, HUNK, SAMD11, CDH6, TAGAP,
PCDHA4, TRIM31, KCNN2, MALL, TMEM174, PHEX, SLC6A4, DBH, CXCR1, ENPP6, FOLR2, MAFB, NPY6RP, DBIL5P2, PCBP3, VGLL3, EPB41L3, GGT6, CREB3L3, PSG4, GRIN2A, OR1D2, INMT, EPSTI1, TCEAL7,
ADRB1, EPN3, ADCY2, MTUS1, FBN2, ADAMTS17, SLC22A9, KLK5, GPC5, OR6S1, PRTN3, FOXD4L5, HIGD1B, ETV3L, COL21A1, LTF, KLHDC7B, PGPEP1L, CALY, RIMBP2, MRGPRG, SULT1A4, TLL1, TGFB2, PDE6C,
NR5A2, DSG3, ACRV1, NOVA1, LRRC4C, ITIH2, SLC5A10, L3MBTL4, RAB39B, C2orf81, VAT1L, OR56A1, LOC339803, ELSPBP1, TBC1D26, SLC5A9, MYO10, AQP2, FBXO39, PRPS1L1, CCL3L3, HNF1A, DLX3, MYOT, CYP1B1,
PADI3, GABRR1, PTPRK, ELAVL4, C3orf70, COL27A1, MYL7, SORBS2, OSCP1, USH2A, HOXD1, SPAG17, LINC02694, PRRT4, SGCE, OR4D9, EPX, FAM149A, SHANK2, RBFOX1, ABCG2, SAP25, RHCG, DRD4, GOLGA6B,
ASB9, CRIP3, GEM, AMN, FMO1, ZNF423, PLA2G4A, F13A1, MYO1B, SLC34A1, MYBPC3, IFI44L, LPP, GOLGA6A, OLFML2B, SHE, SLC38A11, STOX2, CBY2, ZIC4, ZHX2, EPHB3, BEND4, GRM7, SLC22A6,
BTBD17, ARHGEF38, CORIN, MATN2, ATAD3C, ENAM, GNLY, SGCB, ENOX1, PAH, CYP3A43, AMOT, TTLL9, ERN2, MYPN, NMNAT2, LINC02915, ZBTB7C, LGALS4, AK7, TMSB15A, SLC22A2, BCHE, NR1I2, OR51E2,
SDR16C5, DNAH2, CYP4F8, HRNR, ABLIM1, USHBP1, CRX, AMPH, SMO, DSG1, MYO1A, GADD45B, ANKRD31, SGMS2, MMP10, CPLX1, FAM47A, SLC6A17, ZAR1, CLEC12A, CD244, MYCNOS, IL6R, JAZF1, IL7R,
GGTLC2, ZNF486, FOLR3, HSPB6, FXYD6, GJB5, KRT19P2, DOCK5, IKZF2, PRDM6, KIF26A, HRH3, WFDC1, CCKBR, GRM4, MRO, TRPM1, MYCN, CSH1, MTTP, LPAR6, GFRA1, CACNA2D1, RSPH10B, PROM2,
B3GNT7, B3GALT2, UMOD, OR1A1, RIMKLA, SAMD12, RIPK4, CCIN, FAM153CP, OR2A12, PLXNA4, TMEM229A, FBXW10B, CCL5, IL17C, LY9, GNAT2, SYCN, BCAR4, ZNF750, RDH8, PCDHB3, CSMD2, OR51Q1, MMP2,
CCR2, NCAN, DPEP3, TUBA3E, TAC4, SLC7A9, P2RY10, ARNT2, ZFP91-CNTF, IRS2, RIPK3, CASQ1, FREM2, NPAS3, DPY19L2P2, DCDC1, CALHM3, PSG3, LENEP, LTA, KCNIP3, GPR62, FCAR, ZAR1L, TLE2,
KRTAP3-1, LIMCH1, LAMB4, MLNR, NXPH1, DPYSL4, RGL4, TFF1, SLC26A5, CYP4F22, OR5B12, OR2V2, SLIT1, MAGEB3, H1-6, ZNF454, CRIP2, NKAIN1, KMO, LGALS7, FAM81B, MAP1S, FBLN7, F10, GJA5,
TNNC2, BAIAP2L2, CDH3, VSX2, ZNF831, WDR38, JPH2, ABI3BP, ASB12, TCL1B, GSTM5, TNS4, GRHL3, C1QC, DLGAP1, RPL13AP3, IGSF22, HAPLN4, TFF3, ITLN1, EPHA8, ALDH3B2, SLC22A11, SH2D1A, TULP1,
TRIM46, OR1D4, MUC17, BTBD6, SPATA21, TNFRSF10C, NPW, BARX2, PTPN3, KCNQ2, COL20A1, ATP1B4, PCDH11X, TBC1D9, WNT5A, RGS4, PRRG3, ENTREP1, PRDM5, SLC24A4, NKD1, LGSN, ADRA2A, PTPRD, ROBO4,
ABCA9, SHROOM4, FBXO40, ADCY1, PRKACG, ZMAT4, GSDMA, SOX7, LOC100128398, SEPTIN4, TMEM132C, CDC50B, ACSM2A, ARSI, MAP7D2, C5orf47, C9orf153, ZNF860, TSSK1B, KRT42P, OR2A14, ACTN3, KCNJ18, CDKN1C, NR1H4
